Set: Darapladib
Species: Homo sapiens
Database: Enrichr library Proteomics Drug Atlas 2023
Set type: proteins whose abundance changes after treatment with a compound
Resource: https://www.nature.com/articles/s41587-022-01539-0

Up-regulated or higher (147):
HPCAL4 RHBDF1 TYRO3 ING5 TMEM98 ACVR2A LRRK1 LAPTM4A ZNF624 CCDC158 ABRACL RNF6 PRF1 DPY30 FGG ZNF771 B9D1 RNF7 ARHGEF4 CLN3 DNAAF2 CD63 SLC19A2 BAHCC1 ZSCAN29
FAR1 H3-3A SCD KIF23 CD81 MVK IFNGR1 LSS UGCG FURIN PREX1 PCSK9 IDI1 NDFIP2 FGB F2RL1 SUMO2 FDFT1 PLEKHH2 ERG28 SQLE MYRF DHCR7 FAM221A HAUS1
IGSF8 NDST2 LDLR PLAUR NBR1 TDRD6 B4GALT3 ZBTB8A MARCHF7 CNTRL CORO2B NR1D2 ZDHHC9 SLC49A4 ACVR1B ITM2B TMPO ST6GALNAC4 RACGAP1 TRAF3IP2 NCKAP1L DYNLT3 ASTE1 HAS3 EME1
PRX FGA TNFRSF21 ATG4D ACAT2 FAM120C GINM1 RNF13 HMGCS1 SEC14L1 SLC6A17 INO80B TMEM200A FADS1 NDEL1 DNAH2 BMERB1 KCNN4 GSTA1 NOL12 SELENOO HSD17B7 TM7SF3 TNFRSF10D SLC38A2
MANEA FOXM1 ALK KMT2B BHMT MSMO1 FN1 ITM2C RNF167 POLE4 SLC6A8 SDCBP ZNF431 PTTG1IP MBTPS1 ATP6V1F PLEKHB2 LENG9 RNF149 ARHGEF39 PGK2 GJB3 FGFR4 CALCOCO2 NCOA4
ISL2 STARD4 PWWP2B FAM20C ZNF175 TNFRSF1A FGF2 IRX4 FGFBP1 INPP5J F13A1 TSPAN3 FAM53B ZNF35 AMOT LRP6 APOB KDM4D TAX1BP1 ECM1 NDFIP1 MSANTD2

Down-regulated or lower (143):
ZNF664, DPYSL2, PRDM11, PDE8A, HFE, TMEM40, WTIP, RAD51D, AMDHD2, TTN, LIPA, FSTL3, HMGXB4, E2F1, B4GALT2, XIRP2, ZNF184, ELL3, ZNF362, BLOC1S3, RFXAP, MCM9, USP8, COL2A1, DPP4,
ASAH1, BICRA, VAMP2, ZBTB2, FGF19, TMEM205, FAM177A1, FBXO10, FAM13A, SON, GOLGA4, BAK1, FRMD6, NMNAT3, VSIR, FAM219A, CA3, VAMP3, NEDD8, CLTCL1, BCAM, CRYM, PPT1, NCBP2AS2, MAP3K1,
METTL22, CMC1, RGN, PPP1R2, HECW2, SUSD2, UBE2L6, RNASE4, MDK, ECE1, AZGP1, TMEM184A, PER2, LTBP3, PML, KANK3, ZNF700, TPM1, PDGFRL, XPA, EPB41L1, GLT8D1, TRIM62, CABLES2, MYH2,
HEXD, CLGN, RBX1, MT1E, AMDHD1, MYH1, ENPP5, DHRS3, CXCL16, GK5, TINAGL1, MCRIP2, NEU1, PYGM, RPL36A, PLAAT3, PRSS8, TTC38, TCF19, SEMG1, TMC4, LMO4, TBC1D25, ERBB3, NAAA,
ATP6V0A1, FUNDC1, TMEM87A, LEPROTL1, NMU, PIP, HINT3, FAM117A, HS6ST1, SUDS3, TMEM102, DGAT1, GLTP, CPN1, CALU, RCAN3, CDC37, CASP9, CKM, SEZ6L2, ENDOG, RABEP1, CLN5, RBCK1, TFR2,
NEBL, EPHX4, FAM241B, FARP1, EFNB1, NEIL1, PTGES, COA5, AMPD1, SH2D5, HOXB7, PROCR, RXRA, DNAH9, FDXACB1, CACNB3, PHC1, PHF20
